Gene set: Tcf7 Biology Mouse Beta-Cells GSE65361 1
Species: Mus musculus
Database: Enrichr library RNAseq Automatic GEO Signatures Mouse
Study: GSE65361
Set type: genes differentially expressed between conditions of a GEO RNA-seq study

Up-regulated or higher (250):
Rbp4, Prap1, Tmsb15b2, Cuedc1, Abcc3, Rps27a, Vill, Stxbp6, Slc30a10, Akr1b8, Cat, Ca13, Mmp7, Sox6, Efna1, Dct, Xlr4b, Ano1, Msln, Litaf, Gls, Cdhr2, Shox2, Gabrp, Slc52a3,
Sh3bp5l, Tmem230, Rasal1, St14, Slc44a4, Hbegf, Fut2, Rps27, Mogat2, Cidec, Rpl10, Rnf227, Ocln, Gm4724, Rps14, Itgb4, Tmprss15, Eif1a, Xaf1, Gsto1, Cnot7, Rpl9, Ramp1, Chmp1b, Cldn3,
Gm8797, Pgf, Eya2, Tmem45b, Smim5, Calml4, Apoc2, Vnn1, Ifi27l2b, Sult1b1, Krt20, Tinag, Cxadr, Gm8492, Apob, Fam43a, Wdr38, Golm1, Rpl35rt, Fam3d, Rps18, Rpl22l1, Pglyrp1, Lrg1, Plet1,
Rps19, Bche, Lgals3, Pde6c, Sftpd, Sat1, Gimd1, H2ac23, Mia, Krt19, Gal3st2, H2az2, Agmo, Mboat1, Slc15a2, Pipox, Gjb1, Wfdc2, Klhdc1, Btnl6, Stap2, Oasl1, 2200002D01Rik, Mst1r, Rasef,
Pdgfc, S100a10, Perp, Ccl28, Ca9, Dgat2, Cimip2a, Cox20, Tmem229a, Gjc2, Sack1e, 2810021J22Rik, Ccdc28a, Tnip1, Tcea3, Pof1b, Rpl35, S100g, Urah, Tvp23b, Cox7a1, Smagp, Zfp606, Cnot8, Prr15,
Sectm1b, Gpr153, Habp2, Mep1b, Pnp2, Anxa13, Selenbp1, Pamr1, Dbpht2, Rps15a, Rpl26, Rps21, Slc17a4, Bkgd, Srsf7, Cldn8, Krt18, Zkscan14, Kctd12b, Gm17067, Kcnj2, Nabp1, Tmem221, Tmem253, Ift70b,
Slc25a24, Chmp4c, Cyp3a13, Krt23, Rpl37a, Ugt1a7c, Plpp2, Tmsb15b1, Ehf, Slc45a3, Met, Cd44, Rpl39, Fermt1, Shisal2b, Gm12903, Clic6, Cgnl1, Acaa2, Nat8f4, H3c1, Lurap1l, Cald1, Crip1, Lgals4,
Rps17, Dram1, Rpl24, Phgr1, Pzp2, B9d2, B4galnt2, Gm14912, Gsto2, S100a6, Cimip2c, Kcne3, Serinc2, Anxa2, AA986860, Rgs4, Rpl30, Sdc1, F2rl3, Acss1, Zfas1, Prr29, Cd14, Uba52, Gm10705,
1700064H15Rik, Cftr, Slc39a4, Tstd1, Rpl37, Olfm3, Ubald2, Hkdc1, Myo1a, Gm3248, St3gal4, Rpl35a, Rpl36a, Arrdc3, Clca4a, Fhl2, Epn3, Hs6st2, S100a14, Macc1, Xlr4c, Tlcd2, Cldn2, Gm4779, Sfn,
Angpt1, Cd24a, Wdr49, Psmc3ip, Amot, Ca8, Wnt7b, Sdc4, Slc5a1, Rps25, Cidea, Erbb2, Gm6685, Fblim1, Fxyd3, Ugt1a1, Rps15, Plaur, Galnt3, Rps13, Ccdc198, Trim16, Tom1l1, Gm17954, Tm4sf5

Down-regulated or lower (250):
2810039B14Rik, AB124611, Abca2, Abcg4, Ablim2, Ache, Acsf2, Adam19, Adcy3, Adcyap1r1, Adgrl3, Adnp2, Adora2b, AI607873, Alox8, Amer2, Amer3, Ap2b1, Ar, Arhgap15, Arhgap22, Arhgap23, Arhgap30, Arhgap45, Arhgef17,
Armh4, Asic4, Astn1, Bank1, Bmal1, Boc, Ca10, Cad, Carmil3, Ccdc121rt3, Ccnd2, Ccser1, Cd180, Cd74, Cd79a, Celsr2, Cemip, Ces5a, Cfp, Chrm1, Clcn6, Clec2i, Clec9a, Clstn3, Cnnm1,
Cnr2, Cntfr, Cntn3, Cxcr4, Cxcr5, Cybb, Cyp26b1, D130007C19Rik, Ddi2, Dock2, Dock8, Dpp9, Dusp23, E030024N20Rik, Ece2, Eno2, Evi2b, Fam107a, Fam114a2, Fam222a, Fasn, Fbxl16, Flt1, Flt3, Fmnl1,
Fyb1, Gaa, Gatad2a, Gbp6, Glycam1, Gm10163, Gm12322, Gm12435, Gm12573, Gm14239, Gm14382, Gm14412, Gm14429, Gm14824, Gm15220, Gm15425, Gm15429, Gm15681, Gm15785, Gm17087, GM28048, Gm37559, Gm38356, Gm42420, Gm45062,
Gm45234, Gm5124, Gm6793, Gm8369, Gm8974, GM9864, Gpr34, Grap2, Gtf2ird1, Gvin-ps4, Gvin-ps6, Gvin1, Gvin3, Gvin4, H2-Aa, H2-Ab1, H2-DMb2, H2-Eb1, H2-Q6, H2-Q7, Hapln4, Hecw1, Ifi203, Ifi209, Ifi47,
Ighd, Igtp, Ikzf1, Il10ra, Il2rg, Inf2, Inpp5d, Itgad, Itgal, Kcna2, Kcna3, Kcnc4, Kcnh1, Kcnh5, Kif5a, Kif7, Klc1, Kndc1, L1cam, Laptm5, Larp1, Limch1, Limk1, Lmtk3, Lrrc38,
Lrrk2, Lrrn3, Lyrm7, Lyst, Map1a, Map3k5, Mapk10, Mapk11, Mapk8ip3, Mks1, Mndal, Mpzl1, Ms4a1, Mthfd1l, Myo1g, Mzb1, Nacad, Nkx2-2, Nlrc5, Nlrp1b, Nmnat2, Notch4, Nphp4, Or4k40, P2ry6,
Pals2, Pcdhgc3, Pctp, Piezo2, Pik3cg, Plcg2, Plek, Prdm15, Prex1, Prlr, Prrt3, Psme2b, Ptprc, Ptprcap, Ptprn, Pttg1, Rac2, Ralgapa1, Rasl10b, Rassf5, Rgs3, Rhbdl1, Rhobtb1, Rhox8, Ripor2,
Rnf144a, Rps27a-ps2, Runx3, S1pr3, Sall1, Scd1, Sdc3, Sec16b, Sell, Sfrp5, Slit3, Slitrk1, Sorl1, Sp110, Spib, Spock1, Spry4, Strip2, Syk, Syndig1l, Syt1, Tango6, Taok3, Tbc1d10c, Tcf24,
Tecpr1, Tex38, Tgtp2, Tln1, Tln2, Tmem210, Tmem35a, Traf3ip3, Trim17, Tspoap1, Ttc19, Ube2o, Ubr4, Unc45b, Usp29, Vcan, Vgf, Vwa3a, Washc5, Wdfy4, Yy2, Zc3h3, Zfp39, Zfp692, Zfp977
